levocabastine-7249
Homo sapiens, Harmonizome dataset CMAP Signatures of Differentially Expressed Genes for Small Molecules

Set type: small molecule perturbation
Association: gene-small molecule associations by differential expression of gene following small molecule perturbation
Measurement: gene expression by microarray

Increased expression (99):
- ADPRM (ADP-ribose/CDP-alcohol diphosphatase, manganese dependent)
- AFG2B (AAA ATPase AFG2B)
- ANP32A-IT1 (ANP32A intronic transcript 1)
- APBB2 (amyloid beta precursor protein binding family B member 2)
- ARHGAP11A (Rho GTPase activating protein 11A)
- ATP8A1 (ATPase phospholipid transporting 8A1)
- ATP9B (ATPase phospholipid transporting 9B)
- B3GALNT1 (beta-1,3-N-acetylgalactosaminyltransferase 1 (Globoside blood group))
- BAX (BCL2 associated X, apoptosis regulator)
- BLTP1 (bridge-like lipid transfer protein family member 1)
- BRWD1 (bromodomain and WD repeat domain containing 1)
- BSPRY (B-box and SPRY domain containing)
- C10orf88 (chromosome 10 open reading frame 88)
- CABIN1 (calcineurin binding protein 1)
- CHM (CHM Rab escort protein)
- CSTF3 (cleavage stimulation factor subunit 3)
- DAZAP2 (DAZ associated protein 2)
- DDX6 (DEAD-box helicase 6)
- DST (dystonin)
- EML3 (EMAP like 3)
- FBN2 (fibrillin 2)
- FGFR1 (fibroblast growth factor receptor 1)
- FOXO1 (forkhead box O1)
- GALNT12 (polypeptide N-acetylgalactosaminyltransferase 12)
- GPALPP1 (GPALPP motifs containing 1)
- H2BC14 (H2B clustered histone 14)
- HOXC10 (homeobox C10)
- IFNA14 (interferon alpha 14)
- IL12RB1 (interleukin 12 receptor subunit beta 1)
- IL17RA (interleukin 17 receptor A)
- KMT2A (lysine methyltransferase 2A)
- KRIT1 (KRIT1 ankyrin repeat containing)
- LDB1 (LIM domain binding 1)
- LRP1 (LDL receptor related protein 1)
- MAPK7 (mitogen-activated protein kinase 7)
- MED23 (mediator complex subunit 23)
- MLH3 (mutL homolog 3)
- MLLT10 (MLLT10 histone lysine methyltransferase DOT1L cofactor)
- MPHOSPH9 (M-phase phosphoprotein 9)
- MRTFA (myocardin related transcription factor A)
- MTAP (methylthioadenosine phosphorylase)
- MUC1 (mucin 1, cell surface associated)
- MX1 (MX dynamin like GTPase 1)
- NACA2 (nascent polypeptide associated complex subunit alpha 2)
- NF1 (neurofibromin 1)
- NFX1 (nuclear transcription factor, X-box binding 1)
- NMT2 (N-myristoyltransferase 2)
- NOVA1 (NOVA alternative splicing regulator 1)
- NRXN3 (neurexin 3)
- NT5M (5',3'-nucleotidase, mitochondrial)
- NXPE3 (neurexophilin and PC-esterase domain family member 3)
- NYNRIN (NYN domain and retroviral integrase containing)
- OBI1 (ORC ubiquitin ligase 1)
- OGFOD2 (2-oxoglutarate and iron dependent oxygenase domain containing 2)
- PCBP2 (poly(rC) binding protein 2)
- PGAP1 (post-GPI attachment to proteins inositol deacylase 1)
- PIDD1 (p53-induced death domain protein 1)
- PLEKHO1 (pleckstrin homology domain containing O1)
- PLXNB3 (plexin B3)
- PPP1R12B (protein phosphatase 1 regulatory subunit 12B)
- PPP2R5C (protein phosphatase 2 regulatory subunit B'gamma)
- PRR7 (proline rich 7, synaptic)
- RFK (riboflavin kinase)
- RHOBTB2 (Rho related BTB domain containing 2)
- RNASEH2B (ribonuclease H2 subunit B)
- ROGDI (rogdi atypical leucine zipper)
- RRN3P1 (RRN3 pseudogene 1)
- RUSC2 (RUN and SH3 domain containing 2)
- SAPCD1 (suppressor APC domain containing 1)
- SERHL2 (serine hydrolase like 2)
- SETD6 (SET domain containing 6, protein lysine methyltransferase)
- SIDT2 (SID1 transmembrane family member 2)
- SKIC3 (SKI3 subunit of superkiller complex)
- SLC17A2 (solute carrier family 17 member 2)
- SLC3A1 (solute carrier family 3 member 1)
- STARD5 (StAR related lipid transfer domain containing 5)
- TAFAZZIN (tafazzin, phospholipid-lysophospholipid transacylase)
- TBC1D8B (TBC1 domain family member 8B)
- TBCD (tubulin folding cofactor D)
- TCP11 (t-complex 11)
- TDRD3 (tudor domain containing 3)
- TEF (TEF transcription factor, PAR bZIP family member)
- TENM1 (teneurin transmembrane protein 1)
- TESK2 (testis associated actin remodelling kinase 2)
- TIMM17A (translocase of inner mitochondrial membrane 17A)
- TMCO6 (transmembrane and coiled-coil domains 6)
- TMEM231 (transmembrane protein 231)
- TNFAIP2 (TNF alpha induced protein 2)
- TPD52L1 (TPD52 like 1)
- TRIM23 (tripartite motif containing 23)
- TTC33 (tetratricopeptide repeat domain 33)
- TTLL7 (tubulin tyrosine ligase like 7)
- UNC45A (unc-45 myosin chaperone A)
- XIAP (X-linked inhibitor of apoptosis)
- ZBTB14 (zinc finger and BTB domain containing 14)
- ZBTB7A (zinc finger and BTB domain containing 7A)
- ZC3H7B (zinc finger CCCH-type containing 7B)
- ZMYM5 (zinc finger MYM-type containing 5)
- ZNF189 (zinc finger protein 189)

Decreased expression (97):
- OSMR (oncostatin M receptor)
- ASB7 (ankyrin repeat and SOCS box containing 7)
- ANXA2P3 (annexin A2 pseudogene 3)
- SETMAR (SET and mariner transposase domain methyltransferase)
- TMEM209 (transmembrane protein 209)
- SLC8B1 (solute carrier family 8 member B1)
- SLC12A6 (solute carrier family 12 member 6)
- RPGR (retinitis pigmentosa GTPase regulator)
- FXN (frataxin)
- RAB17 (RAB17, member RAS oncogene family)
- C8ORF60
- DEAF1 (DEAF1 transcription factor)
- DSPP (dentin sialophosphoprotein)
- C1R (complement C1r)
- PCBP4 (poly(rC) binding protein 4)
- PITPNM1 (phosphatidylinositol transfer protein membrane associated 1)
- APLP1 (amyloid beta precursor like protein 1)
- SLC12A7 (solute carrier family 12 member 7)
- SGF29 (SAGA complex associated factor 29)
- OGFRL1 (opioid growth factor receptor like 1)
- SNX15 (sorting nexin 15)
- TM7SF2 (transmembrane 7 superfamily member 2)
- CENPT (centromere protein T)
- ANKRD40 (ankyrin repeat domain 40)
- PHC1 (polyhomeotic homolog 1)
- NSD1 (nuclear receptor binding SET domain protein 1)
- HIKESHI (heat shock protein nuclear import factor hikeshi)
- RNF25 (ring finger protein 25)
- TAB1 (TGF-beta activated kinase 1 (MAP3K7) binding protein 1)
- ANKZF1 (ankyrin repeat and zinc finger peptidyl tRNA hydrolase 1)
- PCYT2 (phosphate cytidylyltransferase 2, ethanolamine)
- BTBD2 (BTB domain containing 2)
- ZNF273 (zinc finger protein 273)
- GPRASP1 (G protein-coupled receptor associated sorting protein 1)
- GPATCH3 (G-patch domain containing 3)
- PNRC1 (proline rich nuclear receptor coactivator 1)
- KBTBD4 (kelch repeat and BTB domain containing 4)
- TNS2 (tensin 2)
- ZNF230 (zinc finger protein 230)
- PGCKA1 (PDCD10 and GCKIII kinases associated 1)
- NUP42 (nucleoporin 42)
- BLMH (bleomycin hydrolase)
- RRP1 (ribosomal RNA processing 1)
- OSBP2 (oxysterol binding protein 2)
- KATNBL1 (katanin regulatory subunit B1 like 1)
- SUPT3H (SPT3 homolog, SAGA and STAGA complex component)
- DTWD1 (DTW motif tRNA-uridine aminocarboxypropyltransferase 1)
- PAF1 (PAF1 component of Paf1/RNA polymerase II complex)
- CHML (CHM like Rab escort protein)
- TUBA3C (tubulin alpha 3c)
- ZNF669 (zinc finger protein 669)
- TCTN2 (tectonic family member 2)
- ATG16L1 (autophagy related 16 like 1)
- FKBPL (FKBP prolyl isomerase like)
- ASCC2 (activating signal cointegrator 1 complex subunit 2)
- SLC25A10 (solute carrier family 25 member 10)
- ZNF14 (zinc finger protein 14)
- MED22 (mediator complex subunit 22)
- LMBR1L (limb development membrane protein 1 like)
- RGS20 (regulator of G protein signaling 20)
- TRIM21 (tripartite motif containing 21)
- NR3C2 (nuclear receptor subfamily 3 group C member 2)
- HDHD3 (haloacid dehalogenase like hydrolase domain containing 3)
- IPPK (inositol-pentakisphosphate 2-kinase)
- XKR8 (XK related 8)
- SPSB1 (splA/ryanodine receptor domain and SOCS box containing 1)
- EEIG1 (estrogen-induced osteoclastogenesis regulator 1)
- SUGCT (succinyl-CoA:glutarate-CoA transferase)
- CRIP2 (cysteine rich protein 2)
- PDK1 (pyruvate dehydrogenase kinase 1)
- STBD1 (starch binding domain 1)
- BRD1 (bromodomain containing 1)
- ST6GALNAC2 (ST6 N-acetylgalactosaminide alpha-2,6-sialyltransferase 2)
- MFSD12 (major facilitator superfamily domain containing 12)
- ZFP69B (ZFP69 zinc finger protein B)
- SYTL2 (synaptotagmin like 2)
- PDLIM2 (PDZ and LIM domain 2)
- AEN (apoptosis enhancing nuclease)
- S100A9 (S100 calcium binding protein A9)
- RPP38 (ribonuclease P/MRP subunit p38)
- PIGL (phosphatidylinositol glycan anchor biosynthesis class L)
- MAGEF1 (MAGE family member F1)
- HSD17B2 (hydroxysteroid 17-beta dehydrogenase 2)
- DBF4B (DBF4B-CDC7 kinase regulatory subunit)
- BRIX1 (biogenesis of ribosomes BRX1)
- PIGZ (phosphatidylinositol glycan anchor biosynthesis class Z (Gwada blood group))
- RAB4B (RAB4B, member RAS oncogene family)
- NECAP2 (NECAP endocytosis associated 2)
- FBXO46 (F-box protein 46)
- METTL25B (methyltransferase like 25B)
- CCDC88C (coiled-coil and HOOK domain protein 88C)
- MACO1 (macoilin 1)
- PALMD (palmdelphin)
- USB1 (U6 snRNA biogenesis phosphodiesterase 1)
- TIGD6 (tigger transposable element derived 6)
- ZNF444 (zinc finger protein 444)
- P2RX5 (purinergic receptor P2X 5)
